Organism: Homo sapiens
Source: Enrichr library LINCS L1000 Chem Pert
Set type: genes differentially expressed after treatment with a drug or compound
Resource: https://clue.io/

Up-regulated or higher (15):
CD320, CCL5, RRP8, CHMP6, GATA3, SMNDC1, BNC2, DSG2, FOLH1, EED, CNOT4, EHMT1, COASY, APC2, CEP135

Down-regulated or lower (17):
- EEF1D (eukaryotic translation elongation factor 1 delta)
- APIP (APAF1 interacting protein)
- INTS9 (integrator complex subunit 9)
- CLTB (clathrin light chain B)
- CFLAR (CASP8 and FADD like apoptosis regulator)
- ATP6V0E1 (ATPase H+ transporting V0 subunit e1)
- ADA (adenosine deaminase)
- COCH (cochlin)
- AFF1 (ALF transcription elongation factor 1)
- COL4A3 (collagen type IV alpha 3 chain)
- ASMT (acetylserotonin O-methyltransferase)
- FZD9 (frizzled class receptor 9)
- ASF1A (anti-silencing function 1A histone chaperone)
- PRNP (prion protein (Kanno blood group))
- ALPG (alkaline phosphatase, germ cell)
- CCDC85B (coiled-coil domain containing 85B)
- FAM120A (family with sequence similarity 120 member A)

Gene set: CPC005 VCAP 24H-phenamil-10.0
